CPC006 WSUDLCL2 6H-15-deoxy-?12,14-prostaglandin j2-10.0
Homo sapiens, Enrichr library LINCS L1000 Chem Pert

Set type: genes differentially expressed after treatment with a drug or compound
Resource: https://clue.io/

Up-regulated or higher (81):
- ABCD3 (ATP binding cassette subfamily D member 3)
- ADH5 (alcohol dehydrogenase 5 (class III), chi polypeptide)
- ALDH6A1 (aldehyde dehydrogenase 6 family member A1)
- ALDOB (aldolase, fructose-bisphosphate B)
- AMT (aminomethyltransferase)
- AMZ2 (archaelysin family metallopeptidase 2)
- ANGPT2 (angiopoietin 2)
- ANKRD12 (ankyrin repeat domain 12)
- AP1M2 (adaptor related protein complex 1 subunit mu 2)
- ARFRP1 (ARF related protein 1)
- ASRGL1 (asparaginase and isoaspartyl peptidase 1)
- ATG9A (autophagy related 9A)
- ATP6V1E1 (ATPase H+ transporting V1 subunit E1)
- BTF3 (basic transcription factor 3)
- C11ORF48
- CASKIN2 (CASK interacting protein 2)
- CBLL1 (Cbl proto-oncogene like 1)
- CCDC25 (coiled-coil domain containing 25)
- CCL5 (C-C motif chemokine ligand 5)
- CDH3 (cadherin 3)
- CDHR1 (cadherin related family member 1)
- CELSR3 (cadherin EGF LAG seven-pass G-type receptor 3)
- CEP170 (centrosomal protein 170)
- CEP97 (centrosomal protein 97)
- CORO1A (coronin 1A)
- CRCP (CGRP receptor component)
- CREB3L1 (cAMP responsive element binding protein 3 like 1)
- CYLD (CYLD lysine 63 deubiquitinase)
- CYP2W1 (cytochrome P450 family 2 subfamily W member 1)
- DIAPH2-AS1 (DIAPH2 antisense RNA 1)
- DOCK6 (dedicator of cytokinesis 6)
- DVL1 (dishevelled segment polarity protein 1)
- EPOR (erythropoietin receptor)
- ERLIN1 (ER lipid raft associated 1)
- GORASP2 (golgi reassembly stacking protein 2)
- GOSR2 (golgi SNAP receptor complex member 2)
- GRID2 (glutamate ionotropic receptor delta type subunit 2)
- HHEX (hematopoietically expressed homeobox)
- IGHM (immunoglobulin heavy constant mu)
- JPT2 (Jupiter microtubule associated homolog 2)
- KCNK7 (potassium two pore domain channel subfamily K member 7)
- KIF18B (kinesin family member 18B)
- KIF5B (kinesin family member 5B)
- KRT5 (keratin 5)
- LOXL1 (lysyl oxidase like 1)
- MEAK7 (MTOR associated protein MEAK7)
- MELK (maternal embryonic leucine zipper kinase)
- NPEPL1 (aminopeptidase like 1)
- NPHP4 (nephrocystin 4)
- NR0B1 (nuclear receptor subfamily 0 group B member 1)
- NR0B2 (nuclear receptor subfamily 0 group B member 2)
- PHGDH (phosphoglycerate dehydrogenase)
- PIP4K2C (phosphatidylinositol-5-phosphate 4-kinase type 2 gamma)
- PKLR (pyruvate kinase L/R)
- PKP3 (plakophilin 3)
- PLEKHH3 (pleckstrin homology, MyTH4 and FERM domain containing H3)
- PLSCR2 (phospholipid scramblase 2)
- PLXDC1 (plexin domain containing 1)
- PLXNA1 (plexin A1)
- PODXL (podocalyxin like)
- POLG2 (DNA polymerase gamma 2, accessory subunit)
- PTK2B (protein tyrosine kinase 2 beta)
- RAB27A (RAB27A, member RAS oncogene family)
- REEP4 (receptor accessory protein 4)
- RFPL2 (ret finger protein like 2)
- RPA1 (replication protein A1)
- RPL18 (ribosomal protein L18)
- SLC27A3 (solute carrier family 27 member 3)
- SLC29A1 (solute carrier family 29 member 1 (Augustine blood group))
- SLC3A2 (solute carrier family 3 member 2)
- SMYD3 (SET and MYND domain containing 3)
- SNAPC3 (small nuclear RNA activating complex polypeptide 3)
- SOD2 (superoxide dismutase 2)
- SOX11 (SRY-box transcription factor 11)
- SPPL2B (signal peptide peptidase like 2B)
- SRPK3 (SRSF protein kinase 3)
- TAFAZZIN (tafazzin, phospholipid-lysophospholipid transacylase)
- TEX41 (testis expressed 41)
- TMEM258 (transmembrane protein 258)
- TRIM13 (tripartite motif containing 13)
- ZNF586 (zinc finger protein 586)

Down-regulated or lower (81):
- DNPEP (aspartyl aminopeptidase)
- COPS3 (COP9 signalosome subunit 3)
- SHTN1 (shootin 1)
- ZNF787 (zinc finger protein 787)
- ID4 (inhibitor of DNA binding 4)
- ZSCAN16 (zinc finger and SCAN domain containing 16)
- GLRA2 (glycine receptor alpha 2)
- NCK2 (NCK adaptor protein 2)
- ZNHIT3 (zinc finger HIT-type containing 3)
- CACNB1 (calcium voltage-gated channel auxiliary subunit beta 1)
- ZNF862 (zinc finger protein 862)
- CISD1 (CDGSH iron sulfur domain 1)
- CTAG2 (cancer/testis antigen 2)
- DCLK1 (doublecortin like kinase 1)
- HEMK1 (HemK methyltransferase 1, mitochondrial release factors N(5)-glutamine)
- ASAP2 (ArfGAP with SH3 domain, ankyrin repeat and PH domain 2)
- EVL (Enah/Vasp-like)
- ZYX (zyxin)
- FCGR2C (Fc gamma receptor IIc (gene/pseudogene))
- ARHGEF17 (Rho guanine nucleotide exchange factor 17)
- ST8SIA3 (ST8 alpha-N-acetyl-neuraminide alpha-2,8-sialyltransferase 3)
- ZNF783 (zinc finger protein 783)
- BAIAP2 (BAR/IMD domain containing adaptor protein 2)
- PRPF18 (pre-mRNA processing factor 18)
- DPT (dermatopontin)
- TMEM106C (transmembrane protein 106C)
- GTF3C1 (general transcription factor IIIC subunit 1)
- YRDC (yrdC N6-threonylcarbamoyltransferase domain containing)
- TIPARP (TCDD inducible poly(ADP-ribose) polymerase)
- JADE2 (jade family PHD finger 2)
- DBF4 (DBF4-CDC7 kinase regulatory subunit)
- RPS3 (ribosomal protein S3)
- ATF4 (activating transcription factor 4)
- APEH (acylaminoacyl-peptide hydrolase)
- ZNF148 (zinc finger protein 148)
- PTPN22 (protein tyrosine phosphatase non-receptor type 22)
- ALDH7A1 (aldehyde dehydrogenase 7 family member A1)
- CRLF3 (cytokine receptor like factor 3)
- HUNK (hormonally up-regulated Neu-associated kinase)
- IDS (iduronate 2-sulfatase)
- NRG1 (neuregulin 1)
- DKK3 (dickkopf Wnt signaling pathway inhibitor 3)
- PIGF (phosphatidylinositol glycan anchor biosynthesis class F)
- ITGA7 (integrin subunit alpha 7)
- FERMT2 (FERM domain containing kindlin 2)
- CSPP1 (centrosome and spindle pole associated protein 1)
- STAMBP (STAM binding protein)
- IKBKE (inhibitor of nuclear factor kappa B kinase subunit epsilon)
- ZNF10 (zinc finger protein 10)
- DNTTIP2 (deoxynucleotidyltransferase terminal interacting protein 2)
- ZNF79 (zinc finger protein 79)
- NRIP3 (nuclear receptor interacting protein 3)
- ATP2B1 (ATPase plasma membrane Ca2+ transporting 1)
- ZNF821 (zinc finger protein 821)
- PSD4 (pleckstrin and Sec7 domain containing 4)
- EFNA4 (ephrin A4)
- CETN3 (centrin 3)
- BCL2L1 (BCL2 like 1)
- ATAD2 (ATPase family AAA domain containing 2)
- YWHAE (tyrosine 3-monooxygenase/tryptophan 5-monooxygenase activation protein epsilon)
- OAZ2 (ornithine decarboxylase antizyme 2)
- GAR1 (GAR1 ribonucleoprotein)
- AAK1 (AP2 associated kinase 1)
- EIF4B (eukaryotic translation initiation factor 4B)
- DOC2B (double C2 domain beta)
- ZNHIT6 (zinc finger HIT-type containing 6)
- SLC2A6 (solute carrier family 2 member 6)
- STX1A (syntaxin 1A)
- ZNHIT2 (zinc finger HIT-type containing 2)
- NACA (nascent polypeptide associated complex subunit alpha)
- TJP1 (tight junction protein 1)
- FZD7 (frizzled class receptor 7)
- GABRA6 (gamma-aminobutyric acid type A receptor subunit alpha6)
- HUS1 (HUS1 checkpoint clamp component)
- GAPDH (glyceraldehyde-3-phosphate dehydrogenase)
- GUCY1B1 (guanylate cyclase 1 soluble subunit beta 1)
- ANO10 (anoctamin 10)
- COL4A3 (collagen type IV alpha 3 chain)
- EDDM3B (epididymal protein 3B)
- ATP6V1C1 (ATPase H+ transporting V1 subunit C1)
- ZSCAN12 (zinc finger and SCAN domain containing 12)
